Organism: Homo sapiens
Source: Harmonizome dataset CM4AI KOLF21J CRISPRi Gene Perturbation Atlas
Set type: gene perturbation
Association: gene-gene perturbation associations by differential expression of gene A following perturbation of gene B
Measurement: gene expression by RNA-seq

Increased expression (323):
SEMA3G, TNR, CFAP74, TNS4, CNTN5, RBM24, RAD51AP2, CRHBP, CLSTN2, PIK3C2G, TTC36, RNF222, BTNL9, GABRA2, SMC1B, HTR4, WDR93, GOLGA6B, ARHGAP9, CLEC6A, MEDAG, SLC15A5, SLC22A16, GPAT3, NIPSNAP3B,
RPS21-DT, NPIPA6, COLEC10, WDR87, CHRND, BMX, H3C1, ANGPTL8, MYO16, PLK5, NCCRP1, LOXHD1, SGPP2, LENG9, PGAM4, CD300A, XCL2, PGAM2, SSTR1, APOA2, GJB1, HGD, LRRC56, TMEM151A, GPR151,
UCP1, PDZD9, LCN15, NEU4, C11orf86, TMEM82, SHD, TREML1, GALR2, KISS1R, GYS2, C2orf78, RNF39, OIT3, ITIH2, ITIH3, PRR29, SPON2, ACVRL1, CD68, C19orf67, GPR20, FHL5, SUSD2, LDHC,
NRROS, HAS1, NOTUM, PTGER1, CACNG1, C9orf152, ACTL7A, OXCT2, KCNE1, RAMP3, CIMIP4, GIPC3, SFTPA1, C3AR1, CAPN9, MYH4, MGAM, LDB3, FRG2C, FMO3, PKD2L1, ASB9, MYPN, ERVW-1, SQOR,
FAM90A11, ZC3H11C, PPIAP39, PNMA8C, POU2AF2, TMEM272, IQCN, MUCL3, TEX46, JAML, PLAAT4, LOC112694756, MISP3, VSIG2, C15orf62, HTR3B, MAP1LC3C, IL15RA, PCDHA3, ZNF436, TMEM229B, OR6T1, SIX3, TMPRSS11F, SRMS,
CHADL, CARD16, HTR5A, SPMAP1, CCR6, CLIP4, ABCA8, PARVG, HNF1A, DLK1, MOV10L1, NPIPB7, FAM131C, CNTFR, CCR4, EXOC3L1, TACSTD2, IDO2, EGFL6, CDH17, PXT1, SLC31A2, PPEF2, ROM1, ZFP92,
PSORS1C1, CROCC2, SFRP5, PRDM9, ZNF843, RIN1, PTPN7, B4GALNT1, ITGA10, HK3, CD8A, CD80, TRPM8, LAMP3, LRRC15, ABCA10, LIMS3, DYTN, TAF7L, HAVCR1, PRM1, CRYBB3, DQX1, GPR12, CCL27,
CERS3, CD248, TNFRSF25, GRIN3B, PRR15L, AGXT2, SHOX, TMIGD2, MAB21L2, HSD17B1, SULT2B1, TMEM150B, RNF112, DDX53, GJC2, TMEM52B, ANKRD30A, IRX1, CD226, TMEM255A, TEX29, NLRP3, CHRDL2, CD33, GCNT3,
ALDH1A3, ART1, MIXL1, FAM161B, TPRX1, SEZ6L, TWIST1, EBI3, RASGRF1, CHTF8, GGN, SYT5, IFNE, ST18, CALCOCO1, TEX38, PGR, SOSTDC1, TMPRSS13, CCNO, HOXA5, NMBR, TSPAN19, DNAH8, MMP10,
CNGB1, PF4V1, PADI1, ETV3L, GBX2, KCNA7, SYNGR4, NAT14, ZBTB22, COMMD10, BBS10, SPINT2, GNGT1, C11orf24, PPCS, ZFP37, VGF, C22orf15, ELAC2, CTRL, CLPTM1L, TMEM158, CLCN1, FLNA, ATP1B3,
TRIM52, POLR2H, PRKAB1, OSBPL7, GSTM3, FMO5, CERCAM, THEM6, SOX21, CDH9, DPEP1, KCNK2, FRMPD2, C19orf73, GP1BA, EFEMP2, DAG1, CATSPERB, CRLF3, CAND2, ADSS2, STMND1, STAC, CIP2A, NDUFB4,
WNT9B, SAXO4, GCNT1, ZNF20, NAAA, CYB5R1, ZDHHC2, AMOTL2, LZTFL1, TSR1, MYDGF, PTBP1, MPRIP, HEBP1, CDKL3, SEC22C, SEMA5B, USP1, LRRC4B, CLMN, FBXO45, C5orf24, MIMS1, ABHD17A, GAB1,
DYNLRB1, UBTD2, FEM1A, PBRM1, ZFR2, CPT2, SDF2L1, CDH2, SEC61A2, NDUFA8, GLT8D2, PRLR, CFAP418, CRLF1, ANO1, LRCH1, ACOX1, SAMD8, RPS20, THADA, WDR54, TRA2B, TPM4

Decreased expression (121):
- CREG2 (cellular repressor of E1A stimulated genes 2)
- SOX8 (SRY-box transcription factor 8)
- VASN (vasorin)
- LYPD3 (LY6/PLAUR domain containing 3)
- ZXDB (zinc finger X-linked duplicated B)
- CACNA1I (calcium voltage-gated channel subunit alpha1 I)
- ADCK5 (aarF domain containing kinase 5)
- GNG3 (G protein subunit gamma 3)
- PTGDS (prostaglandin D2 synthase)
- PTPRQ (protein tyrosine phosphatase receptor type Q)
- TLE6 (TLE family member 6, subcortical maternal complex member)
- APOL4 (apolipoprotein L4)
- EPX (eosinophil peroxidase)
- BBS5 (Bardet-Biedl syndrome 5)
- TMIGD3 (transmembrane and immunoglobulin domain containing 3)
- C1orf87 (chromosome 1 open reading frame 87)
- TMC3 (transmembrane channel like 3)
- S100A2 (S100 calcium binding protein A2)
- SPAM1 (sperm adhesion molecule 1)
- C7orf25 (chromosome 7 open reading frame 25)
- AIFM3 (AIF family member 3)
- TBX20 (T-box transcription factor 20)
- TGFB3 (transforming growth factor beta 3)
- ASMT (acetylserotonin O-methyltransferase)
- CA9 (carbonic anhydrase 9)
- TOR1B (torsin family 1 member B)
- CCDC38 (coiled-coil domain containing 38)
- IFI6 (interferon alpha inducible protein 6)
- LRRIQ4 (leucine rich repeats and IQ motif containing 4)
- KCNG2 (potassium voltage-gated channel modifier subfamily G member 2)
- RSPH14 (radial spoke head 14 homolog)
- ZNF547 (zinc finger protein 547)
- RADX (RPA1 related single stranded DNA binding protein, X-linked)
- LGALS14 (galectin 14)
- CCDC163 (CCDC163 homolog)
- RRH (retinal pigment epithelium-derived rhodopsin homolog)
- TREH (trehalase)
- C20orf203 (chromosome 20 open reading frame 203)
- TEKTIP1 (tektin bundle interacting protein 1)
- CLDN34 (claudin 34)
- DDIT3 (DNA damage inducible transcript 3)
- ATP4A (ATPase H+/K+ transporting subunit alpha)
- H2AC21 (H2A clustered histone 21)
- TCEA3 (transcription elongation factor A3)
- SLC16A14 (solute carrier family 16 member 14)
- ARHGEF3 (Rho guanine nucleotide exchange factor 3)
- PLEKHG5 (pleckstrin homology and RhoGEF domain containing G5)
- NPHP1 (nephrocystin 1)
- CLDND2 (claudin domain containing 2)
- FAM110C (family with sequence similarity 110 member C)
- THAP10 (THAP domain containing 10)
- ABCG2 (ATP binding cassette subfamily G member 2 (JR blood group))
- CHP2 (calcineurin like EF-hand protein 2)
- PLPPR4 (phospholipid phosphatase related 4)
- SYCP3 (synaptonemal complex protein 3)
- TMEM267 (transmembrane protein 267)
- ACAP3 (ArfGAP with coiled-coil, ankyrin repeat and PH domains 3)
- JRK (Jrk helix-turn-helix protein)
- STMN1 (stathmin 1)
- SLC19A1 (solute carrier family 19 member 1)
- SH3D19 (SH3 domain containing 19)
- SMYD2 (SET and MYND domain containing 2)
- HINT3 (histidine triad nucleotide binding protein 3)
- DCBLD1 (discoidin, CUB and LCCL domain containing 1)
- PGGHG (protein-glucosylgalactosylhydroxylysine glucosidase)
- RGP1 (RGP1 partner of RAB6A GEF complex)
- CERS5 (ceramide synthase 5)
- PNMT (phenylethanolamine N-methyltransferase)
- ELN (elastin)
- MCC (MCC regulator of Wnt signaling pathway)
- EIF4G3 (eukaryotic translation initiation factor 4 gamma 3)
- ZFAND6 (zinc finger AN1-type containing 6)
- TANC1 (tetratricopeptide repeat, ankyrin repeat and coiled-coil containing 1)
- RNF4 (ring finger protein 4)
- SLC35F4 (solute carrier family 35 member F4)
- MYOM1 (myomesin 1)
- RDH5 (retinol dehydrogenase 5)
- NRIP2 (nuclear receptor interacting protein 2)
- CALM3 (calmodulin 3)
- CHCHD3 (coiled-coil-helix-coiled-coil-helix domain containing 3)
- VPS37C (VPS37C subunit of ESCRT-I)
- SERBP1 (SERPINE1 mRNA binding protein 1)
- SRSF12 (serine and arginine rich splicing factor 12)
- GARIN2 (golgi associated RAB2 interactor family member 2)
- MFNG (MFNG O-fucosylpeptide 3-beta-N-acetylglucosaminyltransferase)
- IQCC (IQ motif containing C)
- FRZB (frizzled related protein)
- MRPS22 (mitochondrial ribosomal protein S22)
- MYO5A (myosin VA)
- PRDM5 (PR/SET domain 5)
- SLC24A2 (solute carrier family 24 member 2)
- LIG1 (DNA ligase 1)
- SUPT16H (SPT16 homolog, facilitates chromatin remodeling subunit)
- ZNF416 (zinc finger protein 416)
- NQO1 (NAD(P)H quinone dehydrogenase 1)
- BRAT1 (BRCA1 associated ATM activator 1)
- ZBED1 (zinc finger BED-type containing 1)
- KCNC1 (potassium voltage-gated channel subfamily C member 1)
- TIAM2 (TIAM Rac1 associated GEF 2)
- RIMS4 (regulating synaptic membrane exocytosis 4)
- SIPA1L1 (signal induced proliferation associated 1 like 1)
- TMEM214 (transmembrane protein 214)
- ELP2 (elongator acetyltransferase complex subunit 2)
- AP5Z1 (adaptor related protein complex 5 subunit zeta 1)
- SERP2 (stress associated endoplasmic reticulum protein family member 2)
- CYB5R4 (cytochrome b5 reductase 4)
- ERMP1 (endoplasmic reticulum metallopeptidase 1)
- NPIPB13 (nuclear pore complex interacting protein family, member B13)
- BCL6 (BCL6 transcription repressor)
- LCORL (ligand dependent nuclear receptor corepressor like)
- ALDH3A2 (aldehyde dehydrogenase 3 family member A2)
- MMP24OS (MMP24 opposite strand)
- TRIM24 (tripartite motif containing 24)
- GRAMD1C (GRAM domain containing 1C)
- PRRG2 (proline rich and Gla domain 2)
- PEG10 (paternally expressed 10)
- SPG11 (SPG11 vesicle trafficking associated, spatacsin)
- ESRRB (estrogen related receptor beta)
- L1CAM (L1 cell adhesion molecule)
- NR2F6 (nuclear receptor subfamily 2 group F member 6)
- YIPF3 (Yip1 domain family member 3)

Set: UNC119
unc-119 homolog (C. elegans). This gene is specifically expressed in the photoreceptors in the retina. The encoded product shares strong homology with the C. elegans unc119 protein and it can functionally complement the C. elegans unc119 mutation. It has been localized to the photoreceptor synapses in the outer plexiform layer of the retina, and suggested to play a role in the mechanism of photoreceptor neurotransmitter release through the synaptic vesicle cycle. Two transcript variants encoding different isoforms have been described for this gene. [provided by RefSeq, Jul 2008] (NCBI Entrez Gene Database, 9094)
